# GAS5 experiment 238

Organism: Homo sapiens
Source: LncRNA2Target, expression changes after lncRNA knockdown or overexpression

Genes that go up (720):
PIK3R2 TMCC1 RPL21P127 AMD1 NWD1 USP7 LRRC49 SOX21-AS1 DPY19L2P1 LINC02452 MAP3K21 CAVIN4 AGO1 PROSER1 ARPP19 CMAS LINC00630 SGCB SNORD116-17 SHE PDCL2 STT3B LINC00092 A1BG MT-ND4
TRIM31 CRYBA1 PRELID3B SNHG14 DCAF13 RBM12B MT-CO2 RABGAP1L CES5A ADGRV1 CACUL1 YOD1 CAPN7 PTCH1 C2CD3 TCERG1 HSD17B12 LMO7 TMEM150A MORF4L2 TRAF5 GOLT1B TIPARP TMEM138 DZIP3
PPAT INTS10 ZNF678 CLTC MT-CO1 GOLGA2P5 NHLRC2 PLCH1 MUC12 CALHM5 WDFY1 RANBP1 CPB2-AS1 HEG1 UTP18 OGT TBC1D15 CDC27 NAA25 KRT74 PGAM5 ORMDL1 ENTPD7 ANXA13 AP1AR
KLHL15 C1orf21 SIGLECL1 TAOK1 DACT3 SDR39U1 RAB6D RASA2-IT1 LMAN1 KMT2A TMEM151A HEXIM1 EBF3 ZFR LGR4 LRIF1 CTR9 SMN2 CNKSR2 UBASH3A MTHFD2L PHACTR2 WDR76 RIMKLB PTPN11
TDRD3 DCTN5 CRLF3 HSPA8 SLC4A4 YAP1 SMC4 YLPM1 POLR3B PREX2 PTS ZNF440 HCG23 VANGL2 PHF6 RNF185 CECR2 PABPC1P11 MIGA1 KIAA0232 HCG9 ATPSCKMT NCR2 CEP135 PKIA
FOXN2 EGLN3 STRIP2 DNAL1 SSX2IP CNOT6 MPHOSPH10 DHX9 DZANK1 ONECUT3 SMG1 SNAPC5 MECOM PSAT1 ERVW-1 DUBR EIF4EBP2 ANGEL2 AZI2 ZFP42 SLC6A11 GPC4 CCDC34 SUV39H2 CLIC4
CASD1 FERMT2 OTULIN ZNF44 LINC02250 RAPGEF6 PRDM2 NADK2 LIN9 FKBP9P1 IGHD PPP6C SUCO FRS2 SHISA6 USO1 RANGRF LSS ZNF708 ANK2 SCD HNRNPH1P1 HYCC1 PLS1 WASHC4
SLC39A12 COG5 TAF1D KCNMA1-AS3 ZNF579 GDI2 EMBP1 RNF146 ADO QKI HSP90AB1 CASC16 POU2F1 CCDC141 UNC5B KLHL9 LINC02869 DOCK5 ALOX12-AS1 PTAR1 RIF1 ME2 OSGIN2 PLCB4 PCP4L1
LRP2 LTN1 STXBP4 RYR1 RBM25 UTP15 KHDRBS2 MIR6858 CYP4A11 IGFLR1 SLC38A1 FBXO25 PBX1 PSIP1 ZBTB11 INHBA PRND SH3RF1 MSH2 BDP1 RNU2-7P BAZ2B LINC02915 CCT2 CD24
MCM6 OGA WDR55 ASPM LIM2 ACTL8 TXLNGY CCDC171 ZC3H8 MRPL13 ITGB5 ADSS2 RN7SL12P TMEM131 HS2ST1 RC3H1-IT1 SLC39A10 SNX13 CLINT1 CBR3-AS1 MT-ND1 LCP1 KLHL32 PAICSP4 RDX
ZFYVE16 ARL5B RBM22P2 BZW2 ARL2BP RNVU1-4 APTR NHSL1 SIGLEC14 ZNF136 CREB3L2 TDRP GTF2B TM4SF18 CCDC43 LINC01363 SNHG10 VPS37B XYLB ETS1 TBK1 DNAJB9 E2F5 KNTC1 PNPLA3
ECI2 DRC8 LINC00299 CENPC PELI1 RRM2B HAS3 RGR FBXO45 USP14 ALG10B RNF144B TC2N GJC1 VN2R1P FRZB RNF20 METTL4 SNX7 BEST1 MED12L DDHD2 SERP1 ECHDC1 LENEP
LINC02172 PIK3C2A SIKE1 ZNF431 PAX9 LINC01010 HNRNPA1P12 KLHL6 LRRC58 GPC3 ZNF486 SUB1 PRR18 ZNF300 KMT2E ZNHIT2 KPNA7 LINC02019 MAPRE1 POM121 C1RL-AS1 ZIK1 TRAM1 WNT2B ZBTB1
WNT8A RP9 CBX5 BTF3P6 MIR4422HG DNAAF11 CDY7P ZNF24 PRPF38A CYP17A1 HMGB1P19 OR10A3 CD302 ZNF557 ST6GALNAC3 ZNF551 NUP160 VIM LIX1L ZNF83 MGAT4C STXBP6 RERGL AJUBA LURAP1L
LINC02471 ZNF462 TNFRSF10A-AS1 SEPTIN7 AQP2 NPAT KRT15 CCDC150P1 INSIG1 FSCN3 CCNE2 TPX2 DNAH14 PRKAB2 XK FGFBP3 CD99P1 PCYT2 LINC01427 ZNF90P1 HNRNPD RAB6A SNX18 ZNF302 MAILR
HAUS6 UQCRB CERS6-AS1 RRS1 IFNGR1 C1GALT1C1 SLC25A44 ADGRG4 LINC00571 ZNF461 MT-CYB PAPOLB LCA5L CADM2-AS1 LEF1 TAF1A-AS1 MFSD1P1 DYRK2 MINAR2 RALGAPB KAT6A NDUFB8P2 MTRES1 KPNA4 MORF4L1
RBBP8 MT1H AGTPBP1 TNPO1 ARL5A CDC42SE2 MIR663AHG TRPC4 DDIAS SIDT1 SLC15A4 BROX PI4K2B ZNF280B PIK3R3 UBN2 ARL6IP1 DENND5B ZNF354B FPGT-TNNI3K RNF10 IARS1 MMRN1 LOC102724250 ZNF738
RBM39 NBEAP1 IL22RA2 SSR1 BNIP2 PARM1 SMLR1 HSP90B1 HSPH1 LIMD1 APC POLR2B CDK14 PAK2 LINC01194 SCML2 WARS2-IT1 SRP54 TIMELESS FZD7 SLC22A6 BRIP1 ZNF300P1 DDX10 LIPK
FIBIN ZC3H14 PIGF LINC01806 CHAC2 TNFRSF10A USP12 HNF4G G6PC1 RPL36P20 RHOA CENPK LINC00552 UBAP2L GTF2H2 TYW1 CPSF2 SCP2 PHF2P2 SRP9P1 SLX4 ITIH3 EIF4G2 ZW10 SMARCAD1
MTND6P22 PPP1R10 WDHD1 MARVELD1 THSD4-AS1 RFWD3 OBI1 SPATA17 FGF9 TREX2 TTN SPSB3 RNASE9 RBBP4P1 TOP1 ZNF267 SLC5A3 MTAP GREB1L SLC26A3 NLK HNRNPA1P44 PLAT LINC01277 TMEFF2
FBLN7 TMTC3 DDX21 SYNCRIP STRN3 SLC25A33 OSBPL9 ESCO1 ZNF84 UGP2 DMRT1 ZMYM4 MTND2P21 GTPBP10 LINC01570 NUCKS1 GLRX2 KIF5A ZNF846 TMPRSS12 ERICH2 PON1 MME FDFT1 OR2V2
OR2I1 ZNF264 ASIC2 SMG7 EXOSC6 VPS54 CWC25 FAM87A IL18BP SLCO6A1 POGK KRCC1 HDGFL3 CD96 LINC01864 NAPEPLD SPAG5 RTKN2 DNAJC24 TTC14 POGLUT3 RPL21P1 MAGT1 UTP20 ADI1
IREB2 ZNF740 SMIM8 RBM46 TAF5L CTTNBP2 RBBP4P5 MIOS KLHL28 FOSL1P1 RNF169 MORC3 CACNA1E PDE4B BIRC6 SLC6A17 DLX1 HCG22 ZNF644 IL22RA1 BLTP3A YME1L1 SCMH1 FAM169A ARL3
FNDC3A ABI2 ZNF789 LONRF1 ANKRD10-IT1 SOAT1 GNG13 LRRC53 RICTOR MIB1 APMAP ESRG HEATR6 RPS2P7 ANKRD12 SNORD116-2 CD28 RPL12P42 GOLT1A JADE1 MEST UBR5 AMMECR1 SNORD116-25 ZNF506
CCNT2 CDC25A SCLY NUFIP2 CLSPN CPEB1-AS1 DCBLD2 TNKS2 TMEM64 FER ZNF674 COL4A5 MMP16 DDR2 BRWD1 FGF10-AS1 SLC25A32 TMEM108-AS1 ST7-AS2 TAPT1 BMS1 HPSE TLN1 HMGB3 PPP2R3A
TMEM255A MIR221 KIR3DX1 USF3 KLHL1 SON SLC35E1 TEAD4 DNAJB11 PCA3 G2E3 SMAD5 STK39 CHCHD3 PPP1R11 INHBE USP31 GRAMD1C SMAD2 NEK1 GPATCH2 SCHLAP1 PARD6B TGFBR1 B4GALT6
RSL24D1 FIGN YTHDF3 DCAF12L1 MAP6 CCDC138 VAMP4 COPS2 STMN4 ATP2B1 BAG4 USP44 GOSR1 ELAC1 DNAJC2 OR4E2 GIGYF2 RAD51AP2 SH3GL3 CLIP1 INTS6 INTS2 APAF1 GALNT7 UBAP1
MBIP CSNK2A2 PLK4 SC5D MAML2 BRCA2 AP1S2 LYPLAL1 ICE1 VRK2 CCSER2 ETV1 VPS9D1-AS1 SETX SAFB TEX15 CEP128 NR2F1 ENAH SYN2 LINC00410 TMPO OIP5-AS1 TLK1 RNU6-8
HNRNPH1 GAPDHP25 ZNF227 NUP188 AKTIP PTPRJ ACLY NFXL1 FEZF1-AS1 PWAR6 F13A1 NPFFR1 UTP14A FAM180B NIPAL3 PRRC2C KDM5A MTHFD2 SET PHF3

Genes that go down (2097):
PAGE4 FHIP2B PIGO MRPS34 ADAMTS2 LINC02425 CYCSP46 LOC102723451 LINC00336 CALML5 HTATSF1P1 SCT SCARNA9 LINC02005 OR4C12 BNIP3P41 FCSK RPS12P20 SEC11A RN7SKP267 ATOX1 RN7SL152P RPS10P2 ISCU LINC02429
RPL35AP30 RNU7-70P MRPS21P2 RNU6-1095P NTM-AS1 HIF1A-AS2 UQCRC1 LINC01807 RNA5SP207 CHL1-AS1 SYT5 RPL29P2 POLR2C SESN1 OGFR-AS1 SYTL1 NINJ1 HTR6 SNRPGP5 UPRT ANXA8 MINDY1 CYCSP5 JMJD1C-AS1 RPL18AP7
RNU6-659P PEX14 SDCBP2P1 RPLP2P1 LINC00421 LINC01595 OR14A2 LCE3E RNU6-50P C2orf69P4 DNM1P17 DECR1 PRDX1P1 HLA-F PHF2 OFD1P15Y ZNF736P8Y FAM32BP BTF3P1 LINC01899 PCBP1 KRT8P30 PDE4C CCL18 RN7SKP16
ABHD12 TPRA1 LINC01878 TNXA CCDC124 MTAPP1 TEDAR MPND MIR4288 CALML6 MIR6731 RN7SL440P PRM1 MTATP6P26 RN7SL718P EIF4BP9 SMARCB1 OR13F1 SNORD114-24 RN7SKP199 GCNT2 TSHZ3 EXOGP1 FLYWCH2 KDELR2
MIR188 CFAP53P1 LINC00408 OR6C3 IFNL4 NDUFAF4P3 OPA1-AS1 C11orf52 NPM1P34 LINC01612 RN7SL26P THOC7 AGAP7P SNORA37 ELOCP22 DAD1 KCNK9 TRBV20-1 RPS3AP50 DUSP8P1 LINC01795 CCDC116 TRPC7-AS1 MAPK12 WSB2
MIR4260 LINC02373 RNU6ATAC4P RPL23AP55 RPL9P31 EEF1GP3 FAM87B LINC01141 SNORA31 MIR3935 UGT8 CALHM6 FSCN1 OR4A1P MIR4730 RPL13AP2 ST3GAL5 CTBP2P2 RPSAP15 ECEL1P2 LINC01282 STX16-NPEPL1 RPS7P8 IL21 TEX28
MDH1 RNA5SP185 VRK3 LINC02377 NUDT9 HMGB3P30 GOT2 RNU6-155P FCGR3B PAMR1 CNTNAP1 GMPR2 OGDH LINC02013 LAMTOR4 RNA5-8S5 ST14 LINC02410 LINC02329 LINC01825 MIR548BA LINC01783 IFNE MTND1P20 CLNS1AP1
ARHGAP25 ACBD4 SNRPCP17 MIR138-2 FFAR1 IRF2BP2 MOS PTGS2 DGKZP1 DLEU2L MYCLP2 CCR10 LINC01350 ERAS HK3 ST7-AS1 KRTAP27-1 MPPE1P1 HMGN2P38 GPR15LG PFKP GUCY2F TMEM177 EIF4EBP3 IGHV1-67
EIF3H OR11K2P KRTAP4-12 NT5CP2 KRTAP20-1 PGAM1P11 OR6K2 UGT1A10 GAPDHP69 TBPL2 TRAV8-5 NPM1P47 MRGPRG AKR1A1 AGTR2 UGT2B7 MIR6810 RN7SKP180 CLEC18C RNU6-1080P LY6G6F RPL32P28 TBCAP1 EIF6 CLDN4
FTH1P23 GDF10 RPS9 TKT ADIPOQ-AS1 YBX1P2 LINC01706 GOLGA8T KCNE1 SLC25A5P7 PRR13P3 PPP1R2B TAS2R8 PPIAP26 RACK1 MIR1272 FBXO36P1 NDUFB4P3 KCNQ1DN H2BC19P ATP5MKP1 IGHVII-60-1 RNA5SP215 BOLA2P3 TMEM14C
RNU6-14P AHNAK RN7SKP148 ORAI1 FXYD2 MIR6746 RPL23AP31 AFF2-IT1 TSPO2 EIF3LP3 RRM2P2 HCRTR2 DEFB131E FECHP1 P3H3 CLDN6 TMEM161A RPS26P43 ATG12P2 KCNQ1-AS1 VN1R13P DLEU1-AS1 CNPY3 RPL13P6 HMX1
USP4 ATOSA NAALADL2-AS2 ZBED2 CREB3L1 MRPS36P2 C10orf105 ATP5F1CP1 SPCS2P4 ANP32B RPL14 UBE2WP1 KCNIP4-IT1 B3GALT9 TLE4 PUDPP3 YBEY TRAV16 MTND6P10 COX6B1P3 TMEM185AP1 MTND3P6 PSAP CHCHD2P6 KRT18P33
TPM3P1 OR5M7P RPS7 MB EFHD1 RPL23AP93 CARD18 CFHR4 PARD3-DT IPO9 RNU1-18P KRT8P43 ATP5PBP6 GCKR TAF9BP1 IGLVIV-64 IMPDH1P11 SMIM2 URAD GSTA1 HIGD1AP13 GNL2P1 ENOX1-AS2 PEX39 PSMD8P1
TRAV17 GGT1 PRR25 SSC5D PSMA2P1 RPL5P17 PDE6H RNU6-476P LCE6A MT1XP1 ABLIM2 MTATP6P1 RNASEK-C17orf49 LINC02192 SH3PXD2B KRT18P66 NIFKP2 OR3D1P SLC3A2 IGHV3-47 CACYBPP3 ENDOG HBD RNU6-1234P EIF3F
MAP2K3 PRODH MUC5B RPL7AP26 OR10J8P RN7SL683P LINC02247 CST6 RPL35AP RPS20P5 EOMES OR10AG1 ATP5MF-PTCD1 TEPSIN RPSAP67 NME4 DIAPH3-AS2 BPY2DP RPS6 PPARD LINC01015 RNA5SP74 RN7SL180P LINC01038 IGSF21
COX8C SOST SNORD70 CELA2B LINC00347 EXOC3L4 CCZ1B MIR429 USE1 GAS2L1P1 RN7SL200P NTHL1 LINC01068 ABHD17AP4 KLF3P1 NUTF2 PPP2R2D CD44-AS1 RANP8 OR52E1 RPL5P26 UBFD1P1 RPS17P2 DHRS7B GUSBP12
H2AZP6 OR5P1P HNRNPDLP2 BMS1P12 OR5AK3P NRBF2P3 GNPATP GYS1 INKA2 CLDN3 GET3 CXorf58 CCNB1IP1 LILRB1-AS1 PSAT1P4 RPSAP16 HSPE1P9 PSMC5 LINC01340 TRBC1 UBTFL11 EXOC1L RPS15AP6 MTND2P2 KLRC3
GPX1P1 DGUOK-AS1 RNU4-2 RNA5-8SN3 FTLP13 NDNF CCNL2 ID1 CDCA4P1 TRAV11 MTHFD2P4 CARD19 SH2D5 RPL22P8 SELENOH MTND5P21 RPS3AP35 FKBP1AP2 IL27 RN7SL322P RN7SL354P TACC1P1 LINC02464 SAA3P SCUBE1
ZDHHC20P2 BISPR RPS27AP1 PGGT1BP1 TNFRSF10B LINC02131 COX6A1 RN7SKP243 EDC3 RN7SL774P RPS4XP11 RN7SL849P ODAD1 PCED1B IGF2 OR8I2 PODXL MTND4P30 RPS26P31 LINC00351 PIN1 RN7SKP79 RN7SL498P UCA1-AS1 NFKB2
MAGEA13P FOXC2-AS1 ANKRD20A18P RNU1-36P LMNA LINC01917 ZNF593 MIR4725 BST2 ACO1 FCGR1BP IMPDH1P4 FAM218BP TBC1D3L LINC01422 SRP14P1 RBAKDN RPL32P1 RPL32 LINC02040 KRT18P21 PHB1P5 PRDX1 NAT2 PTH2
HLA-DOB OR4A49P GH2 ABCC1 RPL31P12 PPME1 KRT18P26 RPL36AP15 CST11 LINC00446 RMI2 CENPUP1 PABPC1P5 RPS27P16 PSMD10P2 PHB2 RNA5SP506 BTF3P10 ACTG1P13 LINC00663 DPYSL4 FAM215A RN7SL513P ARGFXP1 GRIFIN
MYL6 PRDX2 CSHL1 PSMA2P3 IGKV2D-30 KRT18P54 MIR7852 KRT8P21 LINC01689 H2BW1 IGLL3P FKBP10 ZNF385A BDH1 CCL3L1 EIF4A1P13 LGALS7B LINC00598 LINC01735 CCNB1 LINC02556 OR7E38P HNF1B SNHG25 PRAMEF11
ZNG1DP RPL36AP41 CAMKV FLAD1 MIR548J RELA NPR1 OR7E106P PPIAP74 RPL11 RPL29P32 PSMC1P12 RN7SL753P LDHAL6FP RSL24D1P3 TAS2R38 CCDC54 SPRR2E RPL7P4 MOGAT3 RNU6-1145P RN7SL679P MTCO3P29 SNRPD2P1 PPOX
POLR2K PPP1R2P6 RCC2P2 DKKL1P1 HAGH KCNAB1-AS2 LTA UBBP5 MT-TP LINC02463 DELE1 MTND2P33 RNA5S9 ST3GAL2 B4GALT4-AS1 ACTR3P3 LINC02510 LINC01737 CD68 BMP6P1 KRT223P SNORD3H LINC01589 MAPK9 H3C1
TRBV20OR9-2 RPL13AP19 MAGIX NDUFB5P1 RN7SKP188 TALDO1 GNA12 PTTG1P1 RPS26P30 RUVBL2 SERPINB12 UBTFL6 IFNA6 LINC01098 SEMA4G COPS5 IGHVII-28-1 RNA5SP41 SLC12A7 TAF12 GAPDH LINC00563 SLC25A23 ELN-AS1 MIR30A
GOLGA8F RPL23AP40 KRT18P51 HCAR3 RN7SL134P OR8G3 SCAP ADGRE5 MTND1P5 KRT18P24 CAMLG RPL35P3 LGALS13 HS6ST1P1 PSMB11 RPL39P6 ROMO1 DTX2P1 SNAP25-AS1 HLA-N RN7SL743P RPL41 DUT RPS15AP5 SPANXC
NKX2-6 RNU6-1266P H3-3B CRYBB1 MIR210 RPL12P36 HMGB1P25 C11orf98 RAB11B-AS1 OR5AP2 EXTL3 RPL7P35 HNRNPA1P5 GOLGA8H ADAM30 RPS7P7 ELOCP24 RN7SL473P LINC01893 PRDX2P1 RPS12 SNORA63D TSPAN17 LINC01123 PITPNA-AS1
LINC02391 PPL BCRP4 MIR4267 LINC01248 H1-8 B3GNT7 DGCR12 VN1R32P RPL31 SNORA30 OR10V3P RN7SL372P RPS18 GRK6 MIR661 MYBL2 SAP25 OR51F4P ACTN4 LINC02124 RN7SL274P TIMP1 KRT18P19 OR2W2P
PSMB4 OR10P1 CDK5R1 LINC01243 FKBP4P1 ABHD17AP1 CIMIP4 LINC01300 LINC01372 CHCHD4P5 UBE2M RPL36AP45 ANGEL1 NDUFB11P1 GAS7 NAV2-AS2 DOCK8-AS1 KHK NACA SLC5A5 IL25 OR6C4 GOLGA2P3Y HOXA1 MED22
THPO ZYG11AP1 PLAU RTL5 LINC02323 OR52B1P SLC9A1 RNVU1-2 YWHAQP7 CLDN19 IVL HMGB1P23 RN7SL607P RPS20P25 POLL ACTR6P1 LINC00308 ATP2B3 CDCA5 SPSB1 RPS26P55 MIR1205 MIR5689HG PPP4C RNA5SP435
PRR13P1 RPL19 SPMIP11 RN7SL430P GABARAPL1 TGFBR3L MTCO2P1 TNP1 KRT8P22 OR5B3 PCYT1B LINC02259 RN7SKP248 UBAC1 ACTG1P11 OLFM2 RNU6-925P LINC03103 DUXAP6 BCAS3 CCL13 CDA RBMY2GP PKN3 MARCHF11
FUOM CDC20P1 LINC02565 ATP2A3 TXNIP RNU1-74P TAGLN2 OR8L1P EMC6 ARL4AP3 PCDHGC3 SCARNA5 KRTAP2-3 LINC01914 GARIN3P1 LINC02049 IGKV3D-31 TBL1YP1 SRP68 ACVRL1 ARL16 CNN2P9 MTND1P16 RPS10P27 BOLA2B
PGK1 EIF3IP1 OR7A8P B3GNTL1P2 RPS2P35 NPM1P8 KRT18P43 MTDHP1 RIMS3 LINC01208 ACOT7 AP4B1 MMP24OS RN7SKP78 FBP2P1 C4BPA OR51A4 AIP MTCO1P35 PCGF1 ATP6V1F SAMD5 RNU6-649P LINC02044 TCEAL2
RPL18AP15 RPS7P15 MIR1301 ERMP1 NAB2 LINC01030 SNORA47 CYP2C60P TFAMP2 LINC01928 KRT81 MRC2 CIR1P1 RPL26P26 PPIAP9 HOXB-AS1 PABPN1L LINC00200 MYO1C LKAAEAR1 LINC02344 RNU5A-1 DARS1 ATP1A2 CPSF1P1
C4B PPIAP54 C2CD4B RPL15P18 MTND3P19 MTCO2P21 WNT11 LINC01728 RN7SL155P UBQLN1P1 MRPL37 PPIA GARIN3 RPL7P21 COX7CP1 PGAM1 PPP1R1B CATSPERZ CIBAR1P1 OR5M6P LINC00677 RN7SL654P POLR3KP2 RPL35A AK4P2
AFAP1L1 RNU6-118P TENM3-AS2 BUD31P1 TTC22 SNORA55 ITPR3 LINC01954 RAD1P1 MIR873 RNU2-64P LINC01881 TIMM29 ALOX5 PFN1 CTSLP1 LINC02036 VHRT MLPH CD1A LINC02285 H4C5 NAPA FARP2 NAV2-IT1
LINC02091 LINC01929 RPS27AP6 ANXA2 CORO1B DNAJB5 NCKAP5-IT1 GFPT2 PRELID1P4 H2AZP5 CHST4 NAGA OR6C70 DNAL4 TOP1MT RNF216-IT1 SNRPGP14 PCNX3 KLK8 PKM LINC01705 LHX1 KRTAP13-6P UBE2HP1 LTBP4
LINC02207 RNU6-911P MRPL17 GAPDHP22 RN7SL411P VWC2L-IT1 KRT17P5 BCAP31 RPL31P33 RN7SKP279 PGAP6 RNU6-565P RPS27P21 PSMC1P9 MYCBP2-AS2 IFNL3 EZR BBIP1P1 RAB9AP4 UBE2V2P3 CHCHD6 LINC01912 TMEM225B PABPC3 GPAT2P1
LINC02251 P4HA1 GRM5-AS1 MIX23P2 MKRN9P FAM90A20 GHDC RN7SL309P OR7E5P ANKRD54 VPS26AP1 CCDC88B RPEP2 PROZ RBP1 IGLVIV-59 PTGES2 RBMY1F OR5C1 CEP44 LINC01119 H3C15 EGFLAM-AS2 OR13G1 OR2L6P
PLA2G4F GRK5-IT1 SLC50A1 GFOD2 SLC25A51P1 RBISP1 PALM MIR140 LINC00621 LINC02376 FN1 NANOGNBP3 OR5BJ1P CFAP77 CLUHP4 RN7SL487P CAPN2 LINC01456 PDSS1P1 DRG2 RPL21P89 RPL23AP46 RNU6-696P MIR4489 MTND4P10
RUNX3 EEF1B2P6 HOXB4 MIR4648 BBC3 MIR3169 RNASE1 MEGF8 SCARNA8 RPS21P8 H2AC1 SLC25A6 RPL34P17 RN7SKP17 RPL12P43 COL4A2-AS1 SNORD114-11 DEFB136 CUL9 RNU4ATAC8P TCEA2 SEPTIN14P1 BMP7-AS1 TRAV35 FAM99A
EIF3I SULF1 OR4C49P RFPL4AP1 OR4C3 MTATP6P14 FAM47A NIPA1 IGKV1OR2-3 UBE2S HCG19P PHB1P11 OR11H7 LY6H RPL10A FZD10 PTCRA OAZ1 RPL27A OR5AC2 CAND2 USP10 OR5AN2P NKAIN4 CYC1
PITPNM1 CHRDL2 TPTE2-AS1 DNAJA1P2 GLRX3P2 ATP5MGP2 MTND1P18 KCTD9P2 PAPSS1 H4C1 EEF1A1 ARHGEF17 ATP6V0C SERPINH1P1 DINOL RNU6ATAC36P LINC00534 RPL12P2 FAM237A CRHR1 DGLUCY RN7SL130P MIR3174 MRPS15P1 LINC02500
ALDH1L1-AS2 LINC01058 CDC42EP5 USP9YP30 SELENOKP3 ADGRE2 TXNL4A OR10W1 FAM178B RN7SL712P SAMM50P1 PPIAP13 GYPE LINC02320 CD8B ARF5 RPS7P6 LINC02033 DUSP26 TCP11X3P KRTAP26-1 VN1R21P TRBV23OR9-2 GLYATL1P1 DNAJB1P1
CFAP100 TRIM60P8Y GALK1 LINC01820 AK4P4 KIAA1614-AS1 RN7SL812P NOL7 TMSB10P1 RNU6-674P GTF3AP2 MIR548AW RN7SL233P RPS3AP12 NOS3 PPY2P SNHG9 OR5AL1 BNIP3P8 RAC1P1 RNU4-1 LOC102724488 HS3ST3A1 NOC2LP1 ATP5F1A
TRAV19 ANP32BP1 DNAJA1P1 RFNG SNORD67 HAUS4P1 MRPL14 SCAANT1 KRTAP4-16 LINC01886 PEBP4 GPX1P2 IGLV3-17 AMPD1 OR56B1 C1orf159 SDF2L1 H3P44 NLRX1 SPATC1L RPL29P12 PPIAP78 RPL5P28 PRKCB SLC2A1
TRBV30 EI24P1 RN7SL417P ANAPC7 NAMPTP2 MIR210HG P2RX3 ZBTB5 TBX20 PKIG MIR126 RPL6P29 OFD1P10Y NLE1 NKAPL UBE2F-SCLY NUTF2P3 SCAND3P1 OR8Q1P OR51F1 RNA5SP477 ACTG1 NLGN3 MED25 WDR88
RNU7-136P KLHDC1 BTG2 RPL7P11 LNCPRESS2 ITGB3 CKAP2P1 IGFBP5 OLFML3 IMPDH1P10 SNORA28 SLC29A4P2 CYCSP48 RN7SKP288 COL4A2 LINC02266 BLZF2P EDF1 SLC9A3 OPCML LINC00905 TSPEAR-AS2 MIR766 RPSAP21 SNRPF
MIR4471 LINC02502 NBDY CBFA2T3 GALR3 KRT18P41 OR10J2P PCSK6-AS1 MIR548H4 DLEC1P1 MTCYBP5 SNORD3J PABPC1P3 SCARNA7 UBE2D3P2 RPL37P10 VDAC1P10 PPIAP80 LINC00437 EEF1GP8 RPS15A ALG1L12P RLN3 GH1 LINC01668
TDP1 LINC00280 MED28P8 MIR1283-1 KRTAP19-4 UPP2-IT1 TRPT1 OR5P2 C20orf202 IGHV3OR16-10 EGLN3-AS1 MIR4319 ICAM5 FLOT2 YBX1P9 IRF2BPL RPS15AP30 KATNBL1P6 CDK16 HMGN2P3 RPS26P47 OR7E28P FAM156B MTND6P13 HNRNPABP1
MTND1P30 RPL12P17 HORMAD2-AS1 OR4C46 ARL6IP4 OR2W4P CST1 LINC00316 FGD5 MIR378J HSPE1P12 UBC LINC01425 TRPC4AP RNU6-1015P LMO7DN PIK3CD ISOC2 UBE2Q2P6 SLC16A11 OVOL1 CERNA3 OR7E41P RPS27AP17 MIR548A1HG
ARMC10P1 HS1BP3 AKR1C7P RAI1-AS1 CXXC5-AS1 POTEB3 EIF4A2P1 MIR4764 RPL31P56 CRYGB ENPP7P9 RNA5SP108 PCDHB17P KISS1R RFESDP1 ALOX15P2 GGTLC4P VDAC3P1 RPL21P110 CCNHP1 MT-TD SPATA31A7 ADAP2 CD99 RPL24
LINC02309 SFXN3 CTSLP4 BAIAP2L2 RNA5SP386 TPT1P7 FDPSP8 NDUFA5P4 SH3KBP1 PRDX4 RPS29P8 RN7SL803P WASF5P OTOG CAMTA1 TFR2 SNORD126 MROH7-TTC4 KLF7P1 MYBPH ARLN BPIFB3 ZXDA GVINP2 MIR135A1
C1QTNF1-AS1 LINC02375 TRIM60P3Y SCGB1D2 H3P37 FNTAP2 PLN MTCO1P44 PRAMEF10 PIGHP1 TNF MTND5P31 KRT7 PANDAR PLP2 POM121C NOMO1 LINC01419 AHCYP3 PPT2 AGAP10P LINC01518 RNY3P16 RNVU1-15 BTN3A2
GSC2 LARS2-AS1 ERVH48-1 PTCD2P1 KIRREL2 OR12D3 LINC02383 RPSAP73 TMEM26-AS1 C19orf48P RPL23AP33 RN7SL692P TOMM20P1 ELFN1-AS1 VAV1 PRKCZ NAPGP2 PABPC1P13 SNORA79 RNU6-644P TFDP3 OR51H1 RBM5-AS1 VCX3A SNHG29
TRGC2 NTN5 PRKAG2-AS1 IQCJ ATP6V0CP3 PPIAP69 GDF15 RPL34P26 LINGO3 PKN1 ZNF667-AS1 NPS A2ML1 CDC42P3 GK2 PRRT1B RPL10P12 AGBL5-AS1 TPT1P1 LINC01620 LINC02282 TRBV12-1 LINC02267 MIR554 IFITM1
DUSP29 COX5BP8 SPATA8 FTH1P25 HTT-AS SLC25A5P4 IDH3B ATP6V0E1P1 SDHAP3 RN7SL190P SLC9A3P2 LACTBL1 DTNB RN7SL58P BNIP3P1 ITFG1-AS1 NAPGP1 RN7SKP13 LINC02116 TFAP2A-AS1 MIR762HG COX4I2 ECEL1 MORN5 RAET1M
NACAP5 FKBP4P2 RPS15AP28 EEF1D RNU1-72P PLCH1-AS1 DNAJC19P7 OR6C6 ESPN FGFBP2 MIR8053 HSPB2 RPS15AP38 LINC01494 RPL23AP71 CROCCP1 GEMIN8 KLHL17 POLR3E RN7SKP48 CD9 SERPINB1 MKRN1 MTCO3P31 PITPNM2-AS1
TRMT112 RNF10P1 LSM4 USP9YP8 TUBB8P3 MT-TS1 PLAC9P1 SS18L2 SPINK14 RN7SL4P SLC25A5P2 GCHFR RN7SL88P LINC00489 KRT18P8 SPESP1 PHB2P1 POLD1 CATIP-AS1 HMGN2P15 SSX19P LINC01831 TRMU CD74 RPSAP59
RNU2-70P SNX18P14 PPIAP90 FRG2IP NDUFB1 ZCCHC13 PSMB7 ARF1P1 SEPTIN4-AS1 RPSAP60 APLP2 KIF3C CEBPE HNRNPA1P11 PRAC2 CD70 BNIP3P19 BEX2 MIR3945HG LACRT ATP5MC2 RPL23AP59 RPL17P37 BMP1 NACAP7
UNC93B3 FDPSP5 RPL7P3 RN7SKP50 USP9YP20 GP9 SACK1G ATP6V1B1 AGGF1P4 TUBG1 DLX3 ARPP21-AS1 HTR1F MIR3907 CYP2A7 RNU6-490P HSFY2 RNU5A-7P ERP27 PABPC1P6 NUDT7 SNX18P2 SLC9B1P4 NCCRP1 ANP32AP1
IGBP1P1 PGAM1P12 DNAJB2 RPN2 OR4C48P SMUG1-AS1 JUNB BMI1P1 WFDC6 RNA5SP385 ZDHHC8 DHPS DHX58 CALR RPL10P2 GSTA6P NLRP7 CXXC1 FDX1P2 FOSL2 FAM201A CLEC4G OR10R1P PTTG2 LINC02427
SCARB1 ARHGAP40 ATP5PD IGLV2-18 ROR2 NANOGNBP2 CFTRP3 LINC01022 ELP3 NDRG1 ANKRD33B-AS1 SLC25A5P3 GBGT1 GOLGA6L6 ACTG1P1 RAET1E-AS1 SLC2A3P2 LARP1BP3 MIR5006 LINC01546 NEURL3 FSCN1P1 MIR6894 NEFHP1 RHOQP3
SERPINA13P RPS6P8 DUX4L26 MRGPRG-AS1 GAPDHP54 SMCO2 HNRNPUP1 C10orf62 UQCRHL CARD11 RPSAP45 RPS15AP16 LINC-ADAIN LINC01916 GNAT1 RPS19 ACTA2 LINC02515 RNU6-652P ST3GAL6-AS1 CUTA KDM3A KRT8P8 PTCHD3P3 RNU6-1204P
CHIAP1 SH2D2A LCE3C LINC02053 PDE6G UPF3AP1 CCDC85C RNU6-1215P NOP10 PLS1-AS1 SNORD96B MATN4 SERF1B ELOB LINC02312 DEFB130C MAGEB6B RPL37A DPPA2P3 SLC35B2 TM4SF20 RNA5SP337 SPATA31A1 PYCARD-AS1 ECSIT
CNN2P2 PGPEP1L RPL31P11 DDOST RPL22P17 ISYNA1 SIGLEC22P YJU2B PNLIPRP3 ZIC2 TPRG1LP1 KIR3DL2 RPS4XP13 MIR576 SERBP1P2 SNTA1 RNU6-606P RN7SL382P RPL7AP65 IGLVIV-65 JCHAINP1 LIMD1-AS1 FTLP19 CAPSL TPT1P10
SLC9B1P2 MTND5P8 DUX4L33 BOLA1 HSD3BP5 MIR34C CYP4F22 LINC02479 HID1 SLC9A3P1 NEURL2 RNU6-418P SPACA4 ALG1L8P MIR6855 HNF4GP1 RN7SL151P LINC01548 OR7M1P MIR4740 RPL10P18 LINC02557 SNORA74B HMGB3P22 IGHVII-1-1
RPS26 UBE2V1P5 SLC16A12-AS1 RPL6P9 C1QB NLRP12 SIDT1-AS1 C8orf44 ALYREF USP9YP33 BOP1 PREX1 MTND3P10 MIR124-1HG RPL22P10 HLA-E UQCC5 SALL4 TNFAIP1 RPL12P40 MTND5P13 LINC02478 PSMD11 NDUFS5P6 FUNDC2P4
VN1R20P PGA3 BRAFP1 RNU1-103P MAST4-AS1 GRIK5 SELENON TSPYL3 MAPK8IP1P2 LINC01074 SPEG VEGFA GRPEL2P1 DCBLD1 LRRC26 RN7SL377P U2AF1 USP24P1 RN7SL184P TMEM72-AS1 FAM86B2 KRTAP16-1 DEFB109D POLR2H LINC00163
DMBX1 L1CAM CTAG1B RNA5SP221 MSRB1 RN7SKP266 RNY1P9 CNTNAP3P1 ATG4AP1 PSMC1P6 MTCO1P7 RNU7-119P DHFRP2 FTLP15 TRIM8 PDLIM1 RFPL3 MIR1244-3 RASA4DP DEF6 RSL24D1P5 RNA5SP481 MAGEA8 SLURP1 CYB5R3
TSPY5P SCARNA20 RAB17 RHEBP3 TEX264 CD44 BTNL10P OR7H2P PKMP4 SHD MGRN1 RPL10P17 ARPC3P1 SCGN TRIM75 RNU6-832P RPSAP44 LINC01564 PCDH9-AS3 OR6S1 COX5AP2 RPSAP32 RTBDN PRR34-AS1 MTND5P17
PDGFA EDDM3B LINC02521 RPL23 ZNRF2P2 RNA5SP165 RN7SKP158 TRPM2 TRBV26 CLUHP10 RPL13 NANOGP7 RNF19BPX COX11P1 PIGFP3 SLC37A1 RPL29P11 AVPI1 ACTB C16orf90 KRT18P5 TRBV11-3 TSEN2P1 PSCA PPIAP31
MYL6P1 POM121L12 RN7SL44P OR5J2 PLCD3 EIF4A3 LOC390877 SIDT2 SNORD3A GSTM3P2 KCTD9P3 OR51F2 GOLGA8M NIPA2P1 GAL3ST2 SNORA41B GYG2-AS1 RNU6-516P CDC20 SLC16A14P1 RAB43P1 MANBA GPR150 RN7SL108P LINC02038
DCXR MIR4300HG ZBTB22 OR13I1P AMD1P3 XAGE1B HMGB3P14 RNF2P1 JAG1 IFNL4P1 LINC01297 RPL10L TUBB8P4 APOE MRGPRX1 DRP2 PHKBP1 SUMO2P12 ASTL ATP5MFP5 HOXA6 RN7SKP115 PF4V1 COX6CP17 HRC
MIR8074 RPS11 MTND2P29 AK4P1 NPIPB6 PPIF LARP1P1 LHFPL3 PRM2 SNORA12 FGF14-AS1 ZDHHC20-IT1 RNA5SP281 SAGE2P LINC00383 MYOG ENPP7P2 STC2 LINC01915 SNORA30B GCNT1P2 ATP5MC1P3 CDRT15P5 SLC35G3 NUTM2HP
SPIDR MRPL49P1 DHFRP1 TNIP1 SSU72 DCAKD ABHD14A SLN FOXF2 TMEM254 SMARCE1P1 SCNN1D BICRA-AS1 SFR1P1 GOLGA8S SNORA74C-1 FTH1P9 RENBP RN7SL618P MAGEA5P YWHAEP1 RPL35AP4 CDIP1 GOLGA8N TEKT1
RNA5-8SN2 RPL3P4 DPP3P2 FAM230E UBL5P2 LINC01968 GAPDHP45 RPL7P30 GOLGA2P2Y RARRES2P7 CLDN10 ANKRD7 IFT74-AS1 SIRPB3P SLC16A3 SEPTIN7P9 TEX53 RN7SL535P BOK-AS1 ARAP3 TECR KRTAP10-12 ALOX12P1 SOD1P2 RPL35P1
MUSTN1 RN7SL621P IGHV3-63 WASIR1 F2R LINC00317 HSPA2 ANXA8L1 LINC00840 RNA5-8SN4 HCG4P7 RPS3AP9 ICOS SLC25A15P1 CPN2 RNU1-73P LINC00114 BCRP8 H4C12 CKS1BP2 FBH1 HMGXB3 RPS15AP24 MRFAP1 RN7SL396P
BUB3 RPL26P34 UGT3A2 HEXD SPINK13 CLEC18B MIR3201 UBE2D3P4 RPA2P1 SPINT2 MDH2 RHEBP2 LINC02513 FKBP1AP1 RNU6ATAC RNU6-892P XRCC6P3 H3C7 BECN2 NPR2 USP9YP25 MIR3972 IMPA2 DCLRE1CP1 TET2-AS1
RN7SKP247 PFN1P1 TRBJ2-7 RPL9 PAICSP7 MIR3613 HMGB3P11 TOMM20 ARHGAP39 GNAI2 PEMT RNA5SP482 RNU6-574P PLA2G4C TRBV10-3 LZTS2 YBX1 RNF167 FAM201B UBE2I OR1L3 MRPS6P4 RPL30P11 VDAC1P7 LINC01919
MIR635 RNA5SP107 FOLR3 MTND2P4 EIF3FP3 NOTCH2P1 RNA5SP84 PCNPP3 RBM22P12 CCHCR1 SHF TRBV29-1 RPL22P19 APOA4 TRAV15 WFIKKN1 ABHD17AP7 RAB9AP2 TRIB1 TROAP LINC01120 TP53I11 LINC02196 CISTR WWC2-AS2
PLCE1P1 RNU6-440P LINC01989 LINC02226 SUSD2 RPL23AP32 MIR3671 RPL5P8 LINC01556 PPP1R2P10 MED28P4 RNU5B-1 POU6F1 MVB12A SCGB3A1 FOXD4L1 RAB6C TRGV7 TRIM51 AKR1B1P1 NAPSB MIR4432HG MYO1D PDX1 ZSWIM5P2
SUB1P2 FAM216A RPL7P36 TRAV26-1 RPSAP42 NIHCOLE RPL31P58 GATA2-AS1 CPA3 MCFD2P1 BIRC5 MINDY4B HAX1 GDPD3 RNA5SP388 CDC50CP GPAT2P2 MIR6784 RPL36AP53 LARP6 SEPHS1 FAF2P1 SLIRP SIGLEC30P LINC02298
DANCR PSME1 MYOF ALG1L9P AVP FANK1-AS1 RNF5 PLXNB3 GPR119 RIPOR3 PSPHP1 OR7L1P HCG21 OPTN SPRY2 LINC02442 EIF4BP2 LOC149373 PGAM1P10 LINC00524 CSAG2 OR5D17P
